CPC009 HEPG2 6H-BRD-K35133769-10.0
Homo sapiens, Enrichr library LINCS L1000 Chem Pert

Set type: genes differentially expressed after treatment with a drug or compound
Resource: https://clue.io/

Up-regulated or higher (71):
- ABCC6 (ATP binding cassette subfamily C member 6)
- ABCC8 (ATP binding cassette subfamily C member 8)
- ABR (ABR activator of RhoGEF and GTPase)
- ADCY9 (adenylate cyclase 9)
- AMZ2 (archaelysin family metallopeptidase 2)
- ATP5PF (ATP synthase peripheral stalk subunit F6)
- BAG3 (BAG cochaperone 3)
- CALU (calumenin)
- CBLB (Cbl proto-oncogene B)
- COL4A3 (collagen type IV alpha 3 chain)
- CRYGB (crystallin gamma B)
- CRYGC (crystallin gamma C)
- DBI (diazepam binding inhibitor, acyl-CoA binding protein)
- DDX4 (DEAD-box helicase 4)
- DICER1 (dicer 1, ribonuclease III)
- DTNA (dystrobrevin alpha)
- ECPAS (Ecm29 proteasome adaptor and scaffold)
- FPGS (folylpolyglutamate synthase)
- GDF3 (growth differentiation factor 3)
- GHRHR (growth hormone releasing hormone receptor)
- GLRA3 (glycine receptor alpha 3)
- GMDS (GDP-mannose 4,6-dehydratase)
- H2BC8 (H2B clustered histone 8)
- HMGA2 (high mobility group AT-hook 2)
- HNRNPA3 (heterogeneous nuclear ribonucleoprotein A3)
- HUNK (hormonally up-regulated Neu-associated kinase)
- IDE (insulin degrading enzyme)
- JMJD7 (jumonji domain containing 7)
- KAZN (kazrin, periplakin interacting protein)
- KCND2 (potassium voltage-gated channel subfamily D member 2)
- KDM6A (lysine demethylase 6A)
- KIAA0319L (KIAA0319 like)
- KRT12 (keratin 12)
- LBP (lipopolysaccharide binding protein)
- LIMCH1 (LIM and calponin homology domains 1)
- LOC100508797
- LOC145678
- LOX (lysyl oxidase)
- LTBR (lymphotoxin beta receptor)
- MAP4K5 (mitogen-activated protein kinase kinase kinase kinase 5)
- NOC2L (NOC2 like nucleolar associated transcriptional repressor)
- NOX4 (NADPH oxidase 4)
- NPAS1 (neuronal PAS domain protein 1)
- NPAS2 (neuronal PAS domain protein 2)
- NPL (N-acetylneuraminate pyruvate lyase)
- OGG1 (8-oxoguanine DNA glycosylase)
- OLFML2B (olfactomedin like 2B)
- OPRPN (opiorphin prepropeptide)
- PARD3 (par-3 family cell polarity regulator)
- PATJ (PATJ crumbs cell polarity complex component)
- PDE4DIP (phosphodiesterase 4D interacting protein)
- PMVK (phosphomevalonate kinase)
- POLD4 (DNA polymerase delta 4, accessory subunit)
- PRNP (prion protein (Kanno blood group))
- PTBP2 (polypyrimidine tract binding protein 2)
- PTPRC (protein tyrosine phosphatase receptor type C)
- PTPRO (protein tyrosine phosphatase receptor type O)
- PYY (peptide YY)
- RABEPK (Rab9 effector protein with kelch motifs)
- RAP2A (RAP2A, member of RAS oncogene family)
- RPAP1 (RNA polymerase II associated protein 1)
- SMYD3 (SET and MYND domain containing 3)
- TAFAZZIN (tafazzin, phospholipid-lysophospholipid transacylase)
- TANK (TRAF family member associated NFKB activator)
- TAPBPL (TAP binding protein like)
- TBC1D1 (TBC1 domain family member 1)
- TEAD3 (TEA domain transcription factor 3)
- TJAP1 (tight junction associated protein 1)
- TRAM2 (translocation associated membrane protein 2)
- TRAPPC10 (trafficking protein particle complex subunit 10)
- ZNF821 (zinc finger protein 821)

Down-regulated or lower (46):
ACVR2B ACVRL1 APEH APRT AQP1 ARHGAP25 ASPN ATP9A ATXN7L1 BABAM2 BBLN BBX BCLAF1 CAPZB CFLAR CMPK1 CPNE3 CPS1-IT1 CRTAP CYP2A7 DSCR4 EVA1B FOXG1 FXYD6 GATA3
GM2A GSTZ1 HADHB LHCGR MYO1F PLSCR1 PLXND1 TLCD3A UGDH ZNF839 ZNF84 ZNF93 ZNHIT1 ZNRF4 ZP2 ZPBP ZRSR2 ZSCAN12 ZSCAN16 ZYX ZZEF1
